Set: BRD-K88378636_withaferin-a_MCF10A_3_h_3.33_um
Species: Homo sapiens
Database: Harmonizome dataset LINCS L1000 CMAP Signatures of Differentially Expressed Genes for Small Molecules
Set type: small molecule perturbation
Association: gene-small molecule associations by differential expression of gene following small molecule perturbation
Measurement: gene expression by L1000 assay

Increased expression (117):
- 1060P11.3
- ABHD4 (abhydrolase domain containing 4, N-acyl phospholipase B)
- ADAM12 (ADAM metallopeptidase domain 12)
- AKR1C2 (aldo-keto reductase family 1 member C2)
- ALDH1A1 (aldehyde dehydrogenase 1 family member A1)
- ATF3 (activating transcription factor 3)
- BAG3 (BAG cochaperone 3)
- BAMBI (BMP and activin membrane bound inhibitor)
- BEX1 (brain expressed X-linked 1)
- BTG2 (BTG anti-proliferation factor 2)
- CACYBP (calcyclin binding protein)
- CARMIL1 (capping protein regulator and myosin 1 linker 1)
- CD3E (CD3 epsilon subunit of T-cell receptor complex)
- CD55 (CD55 molecule (Cromer blood group))
- CD69 (CD69 molecule)
- CD99 (CD99 molecule (Xg blood group))
- CHAC1 (ChaC glutathione specific gamma-glutamylcyclotransferase 1)
- CHPT1 (choline phosphotransferase 1)
- CLDN10 (claudin 10)
- CP (ceruloplasmin)
- CRISP3 (cysteine rich secretory protein 3)
- CXCL8 (C-X-C motif chemokine ligand 8)
- CXCR4 (C-X-C motif chemokine receptor 4)
- DDIT3 (DNA damage inducible transcript 3)
- DDX3Y (DEAD-box helicase 3 Y-linked)
- DLK1 (delta like non-canonical Notch ligand 1)
- DNAJA1 (DnaJ heat shock protein family (Hsp40) member A1)
- DNAJB1 (DnaJ heat shock protein family (Hsp40) member B1)
- DNAJB4 (DnaJ heat shock protein family (Hsp40) member B4)
- DNAJB9 (DnaJ heat shock protein family (Hsp40) member B9)
- DUSP1 (dual specificity phosphatase 1)
- DUSP2 (dual specificity phosphatase 2)
- EGR1 (early growth response 1)
- EIF1 (eukaryotic translation initiation factor 1)
- FOS (Fos proto-oncogene, AP-1 transcription factor subunit)
- FOXC1 (forkhead box C1)
- GABPB1 (GA binding protein transcription factor subunit beta 1)
- GALC (galactosylceramidase)
- GATA3 (GATA binding protein 3)
- GCLM (glutamate-cysteine ligase modifier subunit)
- GJA1 (gap junction protein alpha 1)
- GPATCH8 (G-patch domain containing 8)
- GPM6B (glycoprotein M6B)
- GPRC5A (G protein-coupled receptor class C group 5 member A)
- GUSBP11 (GUSB pseudogene 11)
- H1-2 (H1.2 linker histone, cluster member)
- H2BC12 (H2B clustered histone 12)
- H2BC12L (H2B clustered histone 12 like)
- HERPUD1 (homocysteine inducible ER protein with ubiquitin like domain 1)
- HLA-DQA1 (major histocompatibility complex, class II, DQ alpha 1)
- HLA-DQB1 (major histocompatibility complex, class II, DQ beta 1)
- HMGCS1 (3-hydroxy-3-methylglutaryl-CoA synthase 1)
- HMOX1 (heme oxygenase 1)
- HSPA1A (heat shock protein family A (Hsp70) member 1A)
- HSPA4L (heat shock protein family A (Hsp70) member 4 like)
- HSPA5 (heat shock protein family A (Hsp70) member 5)
- HSPA6 (heat shock protein family A (Hsp70) member 6)
- HSPA8 (heat shock protein family A (Hsp70) member 8)
- HSPB1 (heat shock protein family B (small) member 1)
- HSPH1 (heat shock protein family H (Hsp110) member 1)
- IER5 (immediate early response 5)
- IGHD (immunoglobulin heavy constant delta)
- IGHM (immunoglobulin heavy constant mu)
- IGKV1-5 (immunoglobulin kappa variable 1-5)
- IGKV3-20 (immunoglobulin kappa variable 3-20)
- IGKV4-1 (immunoglobulin kappa variable 4-1)
- IGL (immunoglobulin lambda locus)
- IGLJ3 (immunoglobulin lambda joining 3)
- INSIG1 (insulin induced gene 1)
- ITM2A (integral membrane protein 2A)
- JCHAIN (joining chain of multimeric IgA and IgM)
- JMJD6 (jumonji domain containing 6, arginine demethylase and lysine hydroxylase)
- JUN (Jun proto-oncogene, AP-1 transcription factor subunit)
- JUNB (JunB proto-oncogene, AP-1 transcription factor subunit)
- KRT14 (keratin 14)
- KRT19 (keratin 19)
- LDOC1 (LDOC1 regulator of NFKB signaling)
- LTF (lactotransferrin)
- MAGEA3 (MAGE family member A3)
- MAOB (monoamine oxidase B)
- ME1 (malic enzyme 1)
- MLLT11 (MLLT11 transcription factor 7 cofactor)
- MPO (myeloperoxidase)
- MSX1 (msh homeobox 1)
- MTUS1 (microtubule associated scaffold protein 1)
- NEAT1 (nuclear paraspeckle assembly transcript 1)
- NQO1 (NAD(P)H quinone dehydrogenase 1)
- NRCAM (neuronal cell adhesion molecule)
- P4HA2 (prolyl 4-hydroxylase subunit alpha 2)
- PIAS2 (protein inhibitor of activated STAT 2)
- PIR (pirin)
- PMAIP1 (phorbol-12-myristate-13-acetate-induced protein 1)
- PPP1R15A (protein phosphatase 1 regulatory subunit 15A)
- PRKCH (protein kinase C eta)
- PROM1 (prominin 1)
- RAB25 (RAB25, member RAS oncogene family)
- RGS2 (regulator of G protein signaling 2)
- RGS4 (regulator of G protein signaling 4)
- RPL39L (ribosomal protein L39 like)
- SEC24A (SEC24 homolog A, COPII component)
- SERPINH1 (serpin family H member 1)
- SLC2A3 (solute carrier family 2 member 3)
- SLC31A1 (solute carrier family 31 member 1)
- SLC7A11 (solute carrier family 7 member 11)
- SPATS2L (spermatogenesis associated serine rich 2 like)
- SPRR3 (small proline rich protein 3)
- SQSTM1 (sequestosome 1)
- STIMATE (STIM activating enhancer)
- TFAP2B (transcription factor AP-2 beta)
- TMEM47 (transmembrane protein 47)
- TRBC1 (T cell receptor beta constant 1)
- TXNRD1 (thioredoxin reductase 1)
- WBP2 (WW domain binding protein 2)
- WNT5A (Wnt family member 5A)
- XBP1 (X-box binding protein 1)
- ZFP36 (ZFP36 zinc finger CCCH-type)
- ZNF394 (zinc finger protein 394)

Decreased expression (105):
IL1R1 TUBB6 PDE9A CPE PON2 CXADR INAVA CXCL14 PNMA2 NEBL WLS AHNAK2 CCND2 SOX4 STEAP1 TACC2 MYOF HOXA5 NFKBIA SOX11 BHLHE41 CLTB IRS1 CA12 IFIT3
SMAD3 IL33 CELF2 PTGIS ADRB2 ALOX15B GSN ETS2 DEGS1 APOLD1 HES1 AQP3 DDX21 RRS1 COG2 IGF1 CSTA ABAT IGFBP5 CEACAM5 F2RL1 DARS1 NFIL3 ALCAM AKAP1
RIGI MX1 GPX3 FAM120A DUSP4 PLAT PHLDA1 CCNF HMGN4 CCL20 APOD PLN HOXA10 CD93 SCNN1A FHL1 DES TNS3 AREG MX2 APEX1 DUSP6 GADD45A DPYSL3 RGS5
CAV1 IER3 PHLDA2 IFIT1 IFI44 IGFBP7 PTCH1 EREG CD24 SPARCL1 MARCKS SF1 GUCY1A1 ADIPOQ LGALS1 POSTN MYC PDLIM3 RNF43 NOP16 JADE2 CSNK1E PLA2G2A CLC TGFBR2
OAS1 VCAN COL4A5 ORM1 ISG15
